# K562 QUERCETIN 10NM 24H

Organism: Homo sapiens
Source: Enrichr library Sciplex Drug Perturbation Signatures 2025
Set type: genes differentially expressed after treatment with a drug or compound
Resource: https://jaspar.elixir.no/

Up-regulated or higher (499):
SPPL2B, ATAD5, HMGA1, ATM, FOXP1, NRF1, HSPA9, TUBA1B, OGA, DDX56, SETD4, CNOT10, ESYT2, HIVEP1, DSCAM, LAMP1, ACSS2, CCDC88A, POLR1A, ZSWIM6, IPO7, WDR13, MRPS27, LYN, FCHSD2,
SFMBT2, KLF3, TBC1D5, FMNL3, DGCR8, TRIM28, DNAJB14, DNAJC1, ARHGAP18, AHCYL2, SRSF7, ITM2C, KHSRP, IKZF1, RPL14, WASL, NIPBL, CRLF3, POT1, LCORL, NEK7, SLC19A1, TRIM24, SWI5, ARHGAP24,
RCOR1, STIM1, LSR, VPS72, TFRC, ZC3H13, ACTR2, PTK2, SCYL2, ADGRB3, ANKIB1, NUCB1, LUC7L, PCNT, TMEM123, TAOK3, PTPRS, GNAQ, GTSF1, MUSK, KLHL18, SNRPD2, IKBIP, FTL, MINK1,
WDR27, BZW2, MBNL1, GALNT15, USO1, GLG1, SNX13, BAZ2A, TMEM65, RPL28, USP24, DDI2, OARD1, SLC2A1, SLC25A37, SUPT5H, FLNA, ARHGAP21, UBE4B, CLCN7, FARS2, RFC2, PPP1CA, MFGE8, CEP350,
STX6, TMED3, NRIP1, TMCO1, ZC3H14, GPR107, BORCS5, UGCG, ANK3, EIF2A, KMT2C, SRGN, HLCS, NEBL, LRBA, TRIM44, ZDHHC17, SLC2A3, BTF3L4, CNOT4, QKI, GDA, GAPDH, RSRP1, RICTOR,
GPCPD1, ELF2, ZMYM4, HSP90AB1, RNF216, DNAJC7, ELOVL7, ARRDC3, NCAPG2, RPLP1, PRKAB2, PRDX5, FBXW7, UBE2I, TMEM87A, SRRM1, ECPAS, ARHGAP6, STRBP, TENT2, CALR, NOP56, SLC25A33, MRPL20, UBE2G1,
EZR, UBR5, REV3L, RABGAP1, ANGPT1, ATG2A, THOC1, RPRD1A, LYRM7, PSMB7, MAU2, RANBP9, NUDT3, LMAN2, TBCE, YTHDF2, PHACTR4, SNRNP70, PROS1, ZRANB3, PLAUR, CTTNBP2NL, BLMH, CSNK1A1, EEF1A2,
YWHAG, TRIM11, CMC4, KIAA0586, SECISBP2L, SLC25A17, KAZN, ELP2, RPS9, DICER1, FBXL4, EIF5AL1, ASH2L, GATAD2A, ANKRD28, RBBP8, CEP250, EIF2S1, SLC33A1, CDC123, SETD5, MOB1B, SENP6, F8, NLRP1,
TBL1XR1, CANT1, MORF4L1, IGF2BP3, NSUN4, RC3H1, NAP1L1, RABGAP1L, BRIP1, PDE7A, WARS2, MSN, ATG13, ADAM10, PEAK1, CHD6, KCNJ14, BCL2L1, NEDD4L, STX18, HSP90AA1, CYFIP1, HDAC2, RNF24, UBAC2,
UPF2, TMOD3, GDPD1, GNAI3, RBCK1, RCOR3, NOP58, PXK, ODF2, RBM26, NCAPD2, DCBLD2, ZNRF1, POLDIP3, CDK13, UBAP2, DMD, PRKDC, LRCH3, HIP1, MAPK14, STYXL1, TMEM222, PTP4A2, INPP4B,
ENSA, CEP192, UNC13D, RPL4, GFPT1, BABAM2, ADAM17, SEMA3C, COP1, LCOR, MYO3B, KDM6A, STAT5A, SAMD4B, PUM3, MAGT1, SUPT3H, TYMS, ABHD3, MYBL2, ADAMTS6, SGO2, ZNF326, VEZT, GNB1,
ZNRF3, USP3, NUCB2, ADGRV1, GDI2, POFUT4, SSR2, EIF4ENIF1, RBSN, RPL27A, CABIN1, RREB1, LMAN1, IQGAP2, SLC25A15, SRSF10, USP20, COX8A, PA2G4, PRPF38B, CCDC88C, BRWD1, GABRG3, MTCH2, PFAS,
TRAP1, AGAP1, EGFL7, RSRC1, FBXO42, POFUT3, AQR, BLTP2, DCUN1D1, SRSF4, DHX57, NLK, ZNF292, PPP2R5C, INTS7, SBNO1, RNF38, KLHL20, EIF4B, GRIPAP1, SEC63, MBTD1, FOXK2, SLC25A16, TWSG1,
CSNK1D, PDPR, KCNQ5, OST4, MRPS18A, BRD4, ARHGAP12, ROCK2, KPNB1, CENPP, UBE2K, BIRC6, ABL1, RPL15, IMMP2L, BRCA1, CORO1C, PPP1R12B, PLEKHA5, DGCR2, TAF2, UQCRH, ABCC4, MPZ, TOX4,
FANCC, MAP4K3, DENND4A, HBA2, SHISA5, N4BP2, BAIAP2L1, PBRM1, BRD2, PPP1CC, FBXO9, P2RX1, PLIN3, DNPEP, PHF21A, IGSF1, TMEM263, KIF13B, FYCO1, AHCTF1, VEPH1, STAT3, HEATR5A, TPR, BAHD1,
BTAF1, CLCN3, CAMSAP2, KLHL22, NUP133, TNRC6A, FSCN1, KRT18, RPAP2, SOX6, CCT5, FAM117A, SCD, OXR1, SASH1, SORCS1, RPL27, METTL2B, WASHC4, NR2C2, SERPINB1, TMEM165, HADHA, ADAMTSL4, PSMD5,
UBA52, PRP4K, SLC25A23, TPGS2, ELP4, OSBPL5, DPM1, ATXN3, ENOSF1, AK3, EIF2S3, MRAP2, MYO19, SGMS1, EP400, PICALM, RPL23, ZSCAN30, GNG5, COMMD1, TBXA2R, RPS11, KLHL8, SLC7A5, DENND5A,
PPIB, PUM1, RTN3, RPL35, LDHB, POTEF, RPL19, HSP90B1, HBA1, EXOC6, ABL2, COG4, TBL2, RPS12, NUB1, LIMS1, ARID4B, TMEM120B, CLPTM1, MCF2L2, NDUFA1, GPC5, TOPBP1, PPP1R12A, NFATC3,
NUDT4, TMEM116, HBE1, MAP3K20, ACBD6, SON, ZBTB20, FASN, VTA1, THADA, RBPJ, PRPF40B, MFSD11, GPATCH2L, SENP5, DESI2, RAB23, MLXIP, USP33, HIBADH, SCFD2, PKN2, MSI2, MTDH, PPFIA1,
ONECUT2, METAP1D, SLC25A36, INTS4, HUWE1, IGF1R, EIF4G1, GAB2, PTTG1IP, ADAMTS3, PRRC2B, USP9X, PHIP, MTMR2, MOB3B, MPHOSPH8, AP4E1, UBTF, TFB2M, SLC25A21, RAD23B, SLC7A1, EXOC4, GMPR

Down-regulated or lower (499):
ABCC5, ABO, ACTG1, ACTN4, ACYP2, AFF4, AFG2A, AGFG1, AGO3, AHDC1, AIG1, ALDH1A2, ANAPC11, ANK1, ANKRD12, ANKRD17, ANO10, ANTXR2, ANXA7, AP2A1, AP2B1, AP3D1, ARFGEF1, ARHGAP15, ARHGEF12,
ARHGEF2, ARID1A, ARID1B, ARID4A, ASH1L, ASPH, ASPM, ASXL1, ATF7IP, ATF7IP2, ATG7, ATP1B3, ATP2A3, ATP2B4, ATXN2, BACH2, BAZ1B, BCAT1, BCLAF1, BICD1, BMPR1A, BRAF, BRD10, BSG, BUB1,
CALN1, CAPN2, CAPRIN1, CARD11, CBFA2T2, CCT8, CD2AP, CD44, CDC5L, CDCA2, CDK12, CDK8, CDKAL1, CDR2, CDYL, CENPF, CEP290, CHCHD3, CHCHD6, CHD4, CHML, CHST11, CHST12, CLASP1, CLEC16A,
CLINT1, CLTCL1, CMIP, CMTM4, COG5, CORO2A, COX5B, CPNE8, CRADD, CRBN, CREBBP, CRPPA, CSDE1, CSNK1G2, CTBP2, CTNNA1, DARS1, DBF4B, DCAF12, DDX5, DENND1A, DHX36, DLG1, DLG5, DLGAP3,
DLGAP5, DNA2, DNAJB6, DNAJC5, DNM2, DNMT3B, DOCK8, DRC8, DYNC2I1, DYRK1A, EIF3B, EIF4E, EIF4G3, ELOVL5, EMID1, ENO1, EPB41, EPC2, EPRS1, ERC1, ERCC8, ETV6, EVL, EXOSC7, EXT2,
EYA3, FAF1, FAM120A, FAM13B, FAM168A, FAM171A1, FAM222B, FBXO11, FGF13, FKBP5, FLNB, FLNC, FNIP2, FOXJ3, FOXN2, FRS2, FUT8, G3BP1, GAK, GAN, GATD1, GBE1, GDNF, GGA2, GLUL,
GMDS, GOLGA4, GOLM2, GORASP2, GPATCH4, GTF2E2, GTF2F1, GTF2H1, GTF2I, GTF2IRD1, GTF3C2, H2AZ2, HBG1, HBG2, HIPK3, HNRNPD, HNRNPF, HNRNPR, HOMER1, HOOK2, HS2ST1, HSF1, HSPA4L, IARS1, ICMT,
IGF2BP2, ILRUN, INPP5B, INVS, IQGAP1, IREB2, ITCH, ITPR1, IWS1, JAK2, JMJD1C, KANK2, KDM1A, KDM1B, KHDRBS1, KIAA0232, KIAA0319L, KIAA1328, KIF13A, KIF14, KIF2A, KIF2C, KIF4A, KMT2A, KNL1,
LARP1B, LARP4B, LARS2, LDLR, LIN28B, LNPEP, LONP1, LPGAT1, LRP12, LRRC4B, LRRC8B, LSG1, MACF1, MAML2, MAN1A1, MAN1A2, MAP3K2, MAP4, MAPK8, MAPRE2, MARCHF3, MAZ, MBD5, MCL1, MDN1,
MED13, MED27, MEF2C, METTL16, MFHAS1, MIA3, MICAL2, MKLN1, MKNK1, MOB3A, MRPL19, MRPL37, MRRF, MTCL2, MTF2, MTHFD1L, MVD, MYCBP2, MYO16, MYO1D, MYO1E, MZF1, N4BP2L2, NAA25, NAA40,
NARS1, NAT10, NBAS, NDFIP1, NDUFAB1, NDUFAF2, NEK1, NIBAN1, NOL4L, NOLC1, NPC1, NPLOC4, NR2F6, NR3C1, NSMCE2, NSRP1, NUMB, NUP153, NUP160, NUP210, NUP37, NUP43, NUSAP1, OGT, OSBPL9,
P4HA1, P4HB, PAN3, PARD3B, PARP1, PCDHB16, PCGF5, PCM1, PCSK7, PDCD6IP, PDE8A, PDLIM5, PDS5A, PDSS1, PDXDC1, PFKFB3, PFKP, PHF12, PHKB, PHYKPL, PI4KA, PIBF1, PIF1, PIK3CB, PNISR,
PNPLA8, POGZ, POLA1, POLH, POLR2J3, PPARD, PPM1E, PPM1F, PPP1R9B, PPP2R5E, PPP4R3B, PPP6R3, PRKCA, PRKCB, PRKCSH, PRKD3, PRKRIP1, PROC, PRPF4, PRPF8, PRR14L, PSMA1, PSMD12, PSMD14, PSME4,
PTGER3, PTPRC, RAB8B, RABEPK, RAD23A, RAD9A, RAI1, RBBP4, RBL1, RBM6, REEP3, REL, RELN, RERE, RESF1, RFC4, RHOT1, RIPOR3, RLF, RNF130, RNF138, RNF157, RNF168, RNF19A, RNF215,
RNF4, RNGTT, RPL11, RPL12, RPL31, RPS15, RPS16, RPS21, RPS4X, RPS5, RPS7, RPSA, RPTOR, RSF1, RTN4, RUNDC1, RUNX1, SACM1L, SAMSN1, SART1, SCAF8, SCAND3, SCARB1, SCLT1, SCMH1,
SCN9A, SDHA, SENP1, SEPTIN9, SERINC5, SFPQ, SHPRH, SHTN1, SINHCAF, SLC30A6, SLC35F5, SLC38A1, SLC6A6, SLC7A6, SLMAP, SMAD3, SMARCA4, SMARCC1, SMC5, SMYD3, SNX9, SPATS2L, SPIDR, SPTLC2, SQSTM1,
SRBD1, SREBF2, SRGAP2, SRPK2, SSBP2, ST6GAL1, STK11, STMN1, STX5, STXBP4, STXBP5, SUMF1, SYCP2, SYMPK, SZRD1, TAOK1, TAPBP, TBC1D23, TBC1D4, TBL1X, TCAF1, TCF3, TEAD1, TET3, TFCP2,
TGFB1, TGFBR3, TGFBRAP1, TIMP1, TLE5, TM9SF4, TMBIM6, TMPO, TNFAIP8, TNFRSF10A, TNFRSF1B, TNIK, TNKS2, TNPO2, TNRC6B, TOP2A, TPX2, TRAK1, TRAPPC9, TRIM4, TRIP12, TTC3, TUBGCP3, TULP4, TXNIP,
UBA6, UBAC1, UBE2D2, UBE2G2, UBE2J2, UBE2Z, UBE3C, UBE3D, UBR2, UNKL, USP54, USP7, UTP6, UTRN, VCL, VCP, VIRMA, VPS13D, VPS26A, VPS45, WDR33, WDR7, WIPF2, WSB1, WWC2,
WWOX, WWP1, XKR3, XPO1, XPO5, XRCC4, YES1, ZBTB11, ZBTB35, ZCCHC7, ZEB2, ZER1, ZFAND3, ZFC3H1, ZFPM2, ZFYVE9, ZKSCAN1, ZMYND8, ZNF146, ZNF148, ZNF280B, ZNF609, ZYG11A, ZYG11B
